# CPC019 A375 6H-BRD-K49010888-10.0

Organism: Homo sapiens
Source: Enrichr library LINCS L1000 Chem Pert
Set type: genes differentially expressed after treatment with a drug or compound
Resource: https://clue.io/

Up-regulated or higher (50):
ANKRD12 ART3 ARTN ATF2 AURKA BHMT2 CACYBP CALHM2 CALM1 CARMIL1 CASKIN2 CASP6 CBLL1 CCL17 CD81 CDHR1 CHMP4A CLN3 COCH CPNE6 CRYGA CRYGB CRYGC DNAH3 EDA
EP300 ERAP1 ERLIN1 HACD3 HEBP1 HLF HLTF IGHM ITCH LEPR LHX1 MISP NOL7 NPAS2 PCLAF PLEKHH3 PRAF2 PTK2B QTMAN RAC2 RECK SHC1 TAF6 USP22 ZNF91

Down-regulated or lower (19):
ADAMTS7, ANO10, APC2, ATP2B2, ATP2C1, C1orf35, CCKBR, DPP6, G3BP1, GOLT1B, IFNA2, IGFBP1, LARP7, LPGAT1, MPP3, MYCBP2, PPP1R17, RPA1, TRAPPC3
